Organism: Homo sapiens
Source: Harmonizome dataset LINCS L1000 CMAP Signatures of Differentially Expressed Genes for Small Molecules
Set type: small molecule perturbation
Association: gene-small molecule associations by differential expression of gene following small molecule perturbation
Measurement: gene expression by L1000 assay

Increased expression (9):
- INSIG1 (insulin induced gene 1)
- HMGCS1 (3-hydroxy-3-methylglutaryl-CoA synthase 1)
- HERPUD1 (homocysteine inducible ER protein with ubiquitin like domain 1)
- 1060P11.3
- HSPA1A (heat shock protein family A (Hsp70) member 1A)
- HSPA6 (heat shock protein family A (Hsp70) member 6)
- CYP1B1 (cytochrome P450 family 1 subfamily B member 1)
- GNG11 (G protein subunit gamma 11)
- LDLR (low density lipoprotein receptor)

Decreased expression (1):
- MMP9 (matrix metallopeptidase 9)

Gene set: BRD-K45399554_CAM-9-027-3_A375_6.0_h_10.0_um
